Gene set: SSR128129E
Species: Homo sapiens
Database: Enrichr library Proteomics Drug Atlas 2023
Set type: proteins whose abundance changes after treatment with a compound
Resource: https://www.nature.com/articles/s41587-022-01539-0

Up-regulated or higher (147):
ABRACL ADCY10 AGRN ARHGEF39 ARNT2 ATXN7L2 AZGP1 B2M B4GALT7 BCAS2 BID BLOC1S2 CABLES1 CALM2 CAV1 CCAR2 CEP152 CHCHD4 CIB1 CLIC3 CLTA COL2A1 CSTF2 CUTA DCTN2
DCTPP1 DDTL DERPC DNAAF2 DNAH6 DOHH DUOX1 EID2 ELOB ENY2 EPHB3 ERICH5 EYS FAM193A FANCF FAT2 FBXO44 FDXACB1 FOXM1 GALNT14 GINS3 GK5 H3C1 HAUS1 HAUS7
HGH1 HHEX HINT1 HOXB4 ID1 IGFBP6 IRGQ JRK KIF1B LGALSL LRP4 LRRC20 LSM5 LTN1 LYSMD1 LYSMD3 MAP3K5 MCRIP2 MLLT6 MRPL12 MYC MYL6 NAA38 NFU1 NFYB
NOL3 NOTCH3 NUCB1 OIP5 OLFM2 PAFAH1B2 PALM3 PEA15 PECR PEX19 PEX7 PIM1 PLD6 PLEKHG2 POLR1D PROSER1 PWWP2B RAD54L RARG RBM41 REEP5 RITA1 RNF139 ROBO3 RPL13
RPL15 RPL31 RPLP1 RPS19BP1 SHPRH SIKE1 SLC30A6 SLC4A3 SPAG17 SPC24 SRD5A3 STIM1 TENT5A TFDP2 TIMM10 TIMM8A TMEM126A TMEM97 TOPORS TRIM7 TRMT112 TTC17 TYW2 UBE2C UBQLN1
UBQLN2 UQCRH VAPA VIM XTBD1 YAP1 ZBTB3 ZC3H12A ZC3HAV1L ZC4H2 ZDHHC3 ZEB1 ZNF114 ZNF197 ZNF227 ZNF3 ZNF580 ZNF711 ZNF714 ZNRD2 ZNRF1 ZSCAN5A

Down-regulated or lower (144):
- ABCD1 (ATP binding cassette subfamily D member 1)
- ABHD3 (abhydrolase domain containing 3, phospholipase)
- ABHD4 (abhydrolase domain containing 4, N-acyl phospholipase B)
- ABTB1 (ankyrin repeat and BTB domain containing 1)
- ADIPOR1 (adiponectin receptor 1)
- ANKRD44 (ankyrin repeat domain 44)
- AP1S3 (adaptor related protein complex 1 subunit sigma 3)
- ARID3B (AT-rich interaction domain 3B)
- ATF3 (activating transcription factor 3)
- ATP6V0A1 (ATPase H+ transporting V0 subunit a1)
- BHLHE40 (basic helix-loop-helix family member e40)
- C1QTNF3 (C1q and TNF related 3)
- CCDC102A (coiled-coil domain containing 102A)
- CDKN1C (cyclin dependent kinase inhibitor 1C)
- CETN1 (centrin 1)
- CKM (creatine kinase, M-type)
- COL14A1 (collagen type XIV alpha 1 chain)
- CPE (carboxypeptidase E)
- CRIP2 (cysteine rich protein 2)
- CRIPT (CXXC repeat containing interactor of PDZ3 domain)
- CRTC1 (CREB regulated transcription coactivator 1)
- CTSV (cathepsin V)
- CUL9 (cullin 9)
- CUX2 (cut like homeobox 2)
- CYBA (cytochrome b-245 alpha chain)
- CYBRD1 (cytochrome b reductase 1)
- DCTN5 (dynactin subunit 5)
- DHRS4 (dehydrogenase/reductase 4)
- EEPD1 (endonuclease/exonuclease/phosphatase family domain containing 1)
- EIF4EBP2 (eukaryotic translation initiation factor 4E binding protein 2)
- ERCC1 (ERCC excision repair 1, endonuclease non-catalytic subunit)
- ERG28 (ergosterol biosynthesis 28 homolog)
- ERMARD (ER membrane associated RNA degradation)
- FADS3 (fatty acid desaturase 3)
- FAM171A1 (family with sequence similarity 171 member A1)
- FBXL3 (F-box and leucine rich repeat protein 3)
- FBXW4 (F-box and WD repeat domain containing 4)
- FBXW8 (F-box and WD repeat domain containing 8)
- FGB (fibrinogen beta chain)
- FSIP2 (fibrous sheath interacting protein 2)
- FTL (ferritin light chain)
- FUNDC1 (FUN14 domain containing 1)
- GALNT11 (polypeptide N-acetylgalactosaminyltransferase 11)
- GALT (galactose-1-phosphate uridylyltransferase)
- GAS2L1 (growth arrest specific 2 like 1)
- GFOD1 (Gfo/Idh/MocA-like oxidoreductase domain containing 1)
- GGT1 (gamma-glutamyltransferase 1)
- GLRX (glutaredoxin)
- GMCL2 (germ cell-less 2, spermatogenesis associated)
- GNG5 (G protein subunit gamma 5)
- GREB1 (growth regulating estrogen receptor binding 1)
- GRK5 (G protein-coupled receptor kinase 5)
- HGFAC (HGF activator)
- IER3IP1 (immediate early response 3 interacting protein 1)
- IGFBP5 (insulin like growth factor binding protein 5)
- IGFN1 (immunoglobulin like and fibronectin type III domain containing 1)
- INHBA (inhibin subunit beta A)
- KCTD21 (potassium channel tetramerization domain containing 21)
- KDM6B (lysine demethylase 6B)
- KIAA1217 (KIAA1217)
- KIAA1958 (KIAA1958)
- KMT2B (lysine methyltransferase 2B)
- LATS2 (large tumor suppressor kinase 2)
- LCP1 (lymphocyte cytosolic protein 1)
- LMCD1 (LIM and cysteine rich domains 1)
- LRRC28 (leucine rich repeat containing 28)
- LRRC49 (leucine rich repeat containing 49)
- LTBP1 (latent transforming growth factor beta binding protein 1)
- MCOLN2 (mucolipin TRP cation channel 2)
- MEX3A (mex-3 RNA binding family member A)
- MFGE8 (milk fat globule EGF and factor V/VIII domain containing)
- MICAL2 (microtubule associated monooxygenase, calponin and LIM domain containing 2)
- MIGA2 (mitoguardin 2)
- MPV17L2 (MPV17 mitochondrial inner membrane protein like 2)
- MYH13 (myosin heavy chain 13)
- NBPF20 (NBPF member 20)
- NCKAP5L (NCK associated protein 5 like)
- NDFIP1 (Nedd4 family interacting protein 1)
- NEMP1 (nuclear envelope integral membrane protein 1)
- NEU1 (neuraminidase 1)
- NIN (ninein)
- NRXN3 (neurexin 3)
- ORMDL1 (ORMDL sphingolipid biosynthesis regulator 1)
- OSGIN1 (oxidative stress induced growth inhibitor 1)
- P2RX4 (purinergic receptor P2X 4)
- PBXIP1 (PBX homeobox interacting protein 1)
- PCSK5 (proprotein convertase subtilisin/kexin type 5)
- PHF1 (PHD finger protein 1)
- PIP4K2C (phosphatidylinositol-5-phosphate 4-kinase type 2 gamma)
- PKHD1 (PKHD1 ciliary IPT domain containing fibrocystin/polyductin)
- PLEKHG1 (pleckstrin homology and RhoGEF domain containing G1)
- PLGRKT (plasminogen receptor with a C-terminal lysine)
- PON3 (paraoxonase 3)
- PPP1R2B (PPP1R2 family member B)
- PRDM16 (PR/SET domain 16)
- PRDM2 (PR/SET domain 2)
- PRKAA2 (protein kinase AMP-activated catalytic subunit alpha 2)
- PRR36 (proline rich 36)
- PSIP1 (PC4 and SRSF1 interacting protein 1)
- PWWP3B (PWWP domain containing 3B)
- QTGAL (queuosine-tRNA galactosyltransferase)
- RABAC1 (Rab acceptor 1)
- REPS2 (RALBP1 associated Eps domain containing 2)
- RHOA (ras homolog family member A)
- RHOD (ras homolog family member D)
- RNASE4 (ribonuclease A family member 4)
- SARDH (sarcosine dehydrogenase)
- SDHAF4 (succinate dehydrogenase complex assembly factor 4)
- SEC61A2 (SEC61 translocon subunit alpha 2)
- SEL1L3 (SEL1L family member 3)
- SELENOW (selenoprotein W)
- SERINC5 (serine incorporator 5)
- SERPING1 (serpin family G member 1)
- SGSM3 (small G protein signaling modulator 3)
- SLC25A23 (solute carrier family 25 member 23)
- SLC25A44 (solute carrier family 25 member 44)
- SLC35A3 (solute carrier family 35 member A3)
- SLC39A3 (solute carrier family 39 member 3)
- SLC49A4 (solute carrier family 49 member 4)
- SPATA7 (spermatogenesis associated 7)
- SPPL2A (signal peptide peptidase like 2A)
- STMN2 (stathmin 2)
- STX5 (syntaxin 5)
- TCEA3 (transcription elongation factor A3)
- TMEM106B (transmembrane protein 106B)
- TMEM106C (transmembrane protein 106C)
- TMUB1 (transmembrane and ubiquitin like domain containing 1)
- TOX2 (TOX high mobility group box family member 2)
- TRNP1 (TMF1 regulated nuclear protein 1)
- TSPAN3 (tetraspanin 3)
- TSPAN6 (tetraspanin 6)
- TTLL5 (tubulin tyrosine ligase like 5)
- TUBAL3 (tubulin alpha like 3)
- TWF2 (twinfilin actin binding protein 2)
- UBXN2A (UBX domain protein 2A)
- USB1 (U6 snRNA biogenesis phosphodiesterase 1)
- VAMP2 (vesicle associated membrane protein 2)
- VAMP4 (vesicle associated membrane protein 4)
- VCF1 (VCP nuclear cofactor family member 1)
- ZBTB38 (zinc finger and BTB domain containing 38)
- ZNF14 (zinc finger protein 14)
- ZNF354B (zinc finger protein 354B)
- ZNF740 (zinc finger protein 740)
- ZSWIM3 (zinc finger SWIM-type containing 3)
